CPC006 NCIH508 6H-chemistry 2804-10.0
Homo sapiens, Enrichr library LINCS L1000 Chem Pert

Set type: genes differentially expressed after treatment with a drug or compound
Resource: https://clue.io/

Up-regulated or higher (200):
ATP11A, ALDOB, ENSA, BAX, EN1, FOXC2, NR0B1, IFI44L, AKIRIN2-AS1, LAMB4, TG, DGCR11, GULP1, IGHM, AZGP1P1, BRD3OS, ATP2A3, ARHGEF3, APOE, ERGIC3, REEP5, HTR5A, CCR9, CCDC144A, CLU,
SNCA, CRLF2, OGT, DPYSL3, ADH5, AMT, AQP1, EGOT, CCDC91, XYLB, HEBP1, CDV3, MIA2, CNTNAP2, MELK, AP1M2, SYNGR3, LYRM1, PMPCA, PSMD9, C6orf62, ASXL2, CTNNAL1, GAS2, ITGB3,
CARMIL1, CREM, COQ8A, HSP90B1, TMEM258, C11ORF48, GYS1, TM2D3, CAPG, LAP3, LOXL1, JPT2, DNAH9, STX1A, CTBP1, AKR1B1, CCDC106, GOLGA2, PMP22, CEP72, LMBR1L, CCDC59, PKP3, CROCC, SLC27A3,
TRIM13, PHGDH, COPZ2, NPBWR2, CAPRIN1, VWA7, HLTF, B3GALT1, ATP6V1E1, HNF4G, ANKRA2, CLN3, TCERG1, PTK2B, CEP131, FAM153A, CCL5, CD81, INTS3, NALF1, CCL17, CREB3L1, ARID4B, AMZ2, UBE2C,
DBH, UTP25, P2RY13, PLS1, ESR1, SLC3A2, ZNF586, IMPG1, CNPY2, GLP2R, HEG1, PNLIPRP2, ANXA2P1, ASRGL1, CDHR1, MYO1F, EPS8, GPR22, HOMER2, FAM149B1, NOSIP, MOG, EP300, HNRNPAB, CAPZA2,
DMP1, CLEC16A, CEP68, ENDOU, ST3GAL6, GYG2, RFX1, CNOT3, CCL25, DICER1, CLCN3, C11orf71, HSPH1, HLF, DLEC1, FBXL12, GNAT1, ASB4, CEP85, ERLIN1, CNOT8, SZRD1, CDH3, STXBP2, IL27RA,
CACYBP, NR2F6, GRID2, ATG9A, CTF1, BTD, SLC22A1, AASS, ALDH3A1, ASIC2, SPPL2B, BAP1, ANKRD12, NPAS2, RITA1, CCHCR1, REG1CP, CDC45, RBM15B, ARHGAP25, HEMK1, RFPL2, RARB, POLD4, CDC40,
AURKA, IL17RC, DNAI2, HADHA, EDEM3, EPOR, ATP11B, HDC, UBQLN2, AP2S1, CCND1, MVB12B, RBMX, MAIP1, PLXNA1, PSMF1, CENPS, CACNA1I, HNRNPH2, CD84, DCAF10, EIF1AX, CLDN7, SH3BP5, CHMP1B

Down-regulated or lower (63):
ACRV1 ADGRG1 ADK ADRB3 AP3S2 ARHGAP26 ARL6IP4 ARMH3 ASCL1 ATP6V0A2 ATP6V0E1 BTBD3 CAPN2 CCDC33 CCDC40 CCDC81 CD82 CDH2 CHKA CNTNAP1 COPB2 COPS7B CPNE6 CRYZ CTTN
DDB2 DSP EFCAB14 EIF1 ELK4 EPB41L1 ERG28 EZR FBN1 GABBR2 GINS1 GPAA1 HTR2C HTR3A IRF5 LHFPL6 MAPKAPK2 NOS2 NUS1P3 PLD1 PTPRK RECK SGF29 SMNDC1 TMEM230
ZNF783 ZNF787 ZNF79 ZNHIT2 ZNHIT3 ZNHIT6 ZPBP ZSCAN12 ZSCAN16 ZSCAN18 ZSCAN2 ZYX ZZEF1
